Organism: Homo sapiens
Source: Enrichr library RNAseq Automatic GEO Signatures Human
Set type: genes differentially expressed between conditions of a GEO RNA-seq study

Up-regulated or higher (250):
A1BG, ABHD14A, ACKR2, ADAP2, ADD2, ADM2, ADPRH, AFAP1, ALX1, ANKRD18B, ANXA6, APH1B, BICC1, BX842568.2, C1GALT1C1L, C1orf115, C3, C3orf80, CACNA2D1, CADPS2, CALHM6, CAMK4, CCM2L, CD200, CDC50B,
CDH7, CDKN2B, CFAP20DC, CFAP46, CFB, CHST2, CLDN23, CLGN, CNTN1, CNTN3, CNTNAP3, CNTNAP3B, COBL, COL4A3, CPE, CRACD, CSRNP3, CSRP2, CYP8B1, CYSTM1, DDIT4L, DEFB4A, DIO2, DIXDC1, DMBT1,
DMBX1, DOCK8, DPYSL5, EDNRA, EFHC2, EGLN3, ELFN2, ELOVL2, EPHA6, EYA2, FAHD2P1, FAM149A, FAM181B, FAM184A, FAM20C, FBLN1, FBXO43, FER1L6, FEZF1, FGF12, FGF5, FHL1, FN3K, FNDC10, FREM2,
FRMD3, GABRQ, GAP43, GASK1A, GBGT1, GDA, GGNBP1, GJB2, GJD3, GNGT2, GOLT1A, GPR158, GPR37, H2BC18, H2BP2, H3-7, HAPLN1, HCG22, HHEX, HIP1, HLA-DRA, HLX, HOMER2, HOXB5, HOXD1,
HPGD, HS6ST2, HSD17B12, HTR7, IDO1, IL1A, IL1B, IL20RA, INHBB, IRAK2, ITGA4, KCND2, KCNK6, KCNN1, KIAA0319, KLHL13, KLHL14, KRABD1, KRT5, LCN2, LIX1L, LMO2, LRATD1, LRCH2, LRRC61,
LRRK2, LTBP1, LZTS1, MAMLD1, MAOA, MARK1, MEIS3P1, MFSD2B, MGAT3, MINDY4, MOXD1, MRAS, MYL9, NAP1L5, NCAM2, NDRG2, NETO1, NME3, NMU, NPY1R, NR3C2, NREP, NUDT16L2P, P2RY1, PACSIN1,
PCDH10, PCDH7, PCSK1N, PDK3, PDLIM3, PDZD2, PDZK1IP1, PHETA2, PID1, PIGZ, PLAT, PLD5, PLEKHH1, PLEKHH2, PNMA8A, PPP1R14A, PRDM8, PREX1, PRKAR2B, PTGER2, PXYLP1, QPCT, RADIL, RADX, RBM11,
RCAN2, RIBC2, RNF150, RNF182, RP11-136C24.3, RP11-885L14.1, RSPO4, SAA2, SALL2, SAMSN1, SDK1, SDR42E1, SEPTIN3, SERPINB2, SERPINE2, SHF, SHISA2, SIX2, SLC1A1, SLC25A37, SLC27A2, SLC38A3, SLC40A1, SLC4A11, SLC4A4,
SLC6A15, SLC9A9, SLCO4C1, SLITRK3, SLITRK4, SLITRK5, SLPI, SMIM10, SNPH, SNRPN, SOWAHA, SOX17, SP8, SPANXB1, SPATA6, SRGN, ST3GAL6, ST6GALNAC3, STOX2, SYT13, TBX18, TFCP2L1, TMEM163, TMEM171, TMEM255A,
TMEM47, TMEM59L, TMEM71, TNFSF12, TOX2, TSPAN33, TTC9, UGT8, ULBP2, UNC13B, WNK2, WNT5A, XDH, ZBED10P, ZDHHC1, ZDHHC4, ZIK1, ZNF385B, ZNF418, ZNF518B, ZNF677, ZNF702P, ZNF804A, ZNF829, ZNF883

Down-regulated or lower (250):
KCNMA1 SH3RF3 APCDD1L TMEM121B SPOCK1 AIFM3 SH2B2 LARGE1 FOXS1 SLC29A3 GLI2 AOC1 IGSF9B CEACAMP10 LGALS7B CPSF1P1 ARTN XYLT1 LMCD1 SLC25A1P5 TRPC4 ZBTB45P2 S100A4 TMEM63C GARIN2
LCTL IGF1R MSI1 SYBU NOG MMP2 CTB-60B18.22 TP53I11 VGF GPAA1P1 FBXO27 FABP5P7 CDK5R2 GPR17 NALF2 RUNDC3A THBS3 GPAA1P2 APOC1 TGFBI FBXO32 KRT13 MIR1915HG GDF15 IL6R
ACE ENOX1 DOC2A ALOX15 COL7A1 ACOXL DYSF EHD2 STAC KRT17 RNF175 FBLL1 TNS1 OASL FAM25G COL17A1 FSCN1 UNC13A ZNF469 HEPH SLC39A11 ATF3 BTBD19 DMPK CHSY3
TTLL3 BSN CORO6 WIPF3 TH IGSF1 MFNG RPL36A CELSR3 KCNAB3 FRMD5 ADSS1 MUC16 MAP1LC3C GDNF ARID3A SARDH FIBCD1 HRK VAV2 TRIB1 RPS27L ARHGEF19 VIM ANKRD24
RGL3 PHF21B COL4A1 IGDCC3 SLC25A53 DGCR5 CSF1R TMEM105 TRBC2 STX11 TMEM130 HCAR1 MAGED4 PRR16 NAT16 UST LGALS3 ASIC2 ANKRD13B CCDC187 NDRG4 AR CSDC2 OSR2 BMP6
SHC3 OGDHL LRRC17 ADAMTS17 HECW1 IGFBP3 ELFN1 LGI4 PARVG ALPP SLC47A2 MGP CAMK1D ZCCHC18 CCND2 SRPX2 TWIST1 PRPS1 CEL CYFIP1 MN1 RORC CLU TIMP3 PPFIBP2
SLIT3 ACKR3 LHX6 INPP5D CKMT1A SH3PXD2B MAPT PRSS2 C2CD4C RP11-125H8.1 NDN BGN SCAMP5 BCAN LIMS4 DNM1 NES PITPNM3 LRP1 AP3B2 ALPG CACNA2D4 MT1E MEF2B GPC4
RPSAP71 GRB10 AQP3 WNT5B CDC27P1 TGM4 MUC12 SLC49A3 MAPK8IP2 WTIP PNMA2 NCF2 NEURL1 FAM178B CALY RGMA MARCHF4 EPHB6 NTN1 ZBTB45P1 ST6GALNAC5 ONECUT3 ACHE TRPV3 FLI1
TUBB2BP1 TRPV4 SCARA3 KCND1 NOS3 KIAA1549L SCG2 GFRA1 FXYD1 HIF3A CPLX1 PRSS23 CTB-60B18.10 SPTBN5 NOX5 CCN2 GSTO2 CACNG4 FGF13 CAVIN2 ADRA1B DENND2A BTG2 CKMT1B PAPPA
SPARC PDCD1 BCL11A LYPD1 TMEM158 FGF11 ST3GAL1 CYP27B1 DNAJC22 P2RX5 SYT17 RPP25 FABP5 TNFRSF21 Z83313.1 SEZ6L2 CPNE4 FGFR3 ASS1 AGAP2 COXFA4L3 SNAP25 EPDR1 RPL29P19 ANK1

Gene set: Arid3A Arid3B Regulated Genes GSE129082 2
Study: GSE129082
